Screen: Increased resistance to virus in NIH 3T3, Virus: CHIKV (Chikungunya virus) 1 MOI
Species: Mus musculus
Database: BioGRID ORCS
Description: Phenotypic readout: cell proliferation|CHIKV is short for Chikungunya virus strain Senegal 37997
Cells: NIH 3T3 (Embryonic Fibroblast Cell Line)
Setup: Virus Exposure, 24 Hours, Virus: CHIKV (Chikungunya virus) 1 MOI
Phenotype: response to virus
Library: GECKO v2 (mouse) (CRISPRn, knockout, Cas9)
Format: Pool, positive selection
Genes scored: 21545
Analysis: MaGeCK
Hit criterion: Score.2 (p-Value) < 0.05
Study: Zhang R (2018), PMID 29769725

Hits (1118):
Mxra8 Ccnf Fbxw7 Sytl4 Ormdl3 Rfc2 Sly Usp8 Mir5623 Ms4a19 Or8j3b Echdc2 Pabpc1l Nf2 Elf5 Col6a6 Col6a4 Ptger4 Vmn1r215 Atxn7l3 Rsf1 Col6a3 Havcr1 Vma12 Or6c207
Ppp1cc Syt11 Arln Cand1 Ythdf3 Tspo Usp27x Rab39a 4933409G03Rik Mnt Mir692-1 Zar1 Tas2r121 Ash1l 1700037C18Rik Npm1 Defb20 Nhlrc3 Tex44 Pclaf Rffl Top1 Htr5a AU022252 H1f10
Sema3f Notch4 Dusp28 Rnf113a1 Or6aa1 Nrn1 Nploc4 A330070K13Rik Nkx2-9 Slc16a2 Cd151 Gata4 Recql Cldn34b1 Keg1 Mettl13 Or5an10 Adamts2 Tnnc2 Maoa Cxcl10 Teddm1b Camkmt Tcf12 Or51a10
Or10d4 Or4f60 Txndc17 Plac1 Clgn Emc2 Cxcr5 Mirlet7g Mir7013 Itgb3 Mrap Ntrk3 Nop2 Emc6 Gm19345 Unc80 Pcyt2 Hdac5 Ccdc40 Morn4 Eif4a1 Emc1 Uqcrfs1 Arhgef5 Kcnk9
Or7g12 Snx7 Polr1d Mtss2 Nceh1 Myom3 Necab3 Mir365-1 Mitf Chpf Mir3102 Adcy6 Emc4 Dmrtc1c2 Speer4c1 Avpr1b Gls2 Krtap4-6 Rhpn1 Prpsap2 Tlcd4 Ambra1 Or8g34 Itgb1bp1 Ncaph2
Bscl2 Klk1b24 Zfp53 Tpo Pla2g2d Or8b55 Mir6420 Stac2 Emc8 Samd14 Mir378a Camkk1 Dstn Or4k37 Znhit3 Psg22 Cblc Stk31 Acan Mir7072 H2-T25 Mir7670 Il6st Cntn4 Pabpn1l
Larp1b Sack1a Rest Ly9 Mtmr10 Mir7119 Or7g22 Gp1bb Gcnt1 Gclm Grik4 Cadm4 Or2w1 Inip Slc49a4 Leprot Gtf2a1l BC004004 Ccdc82 Krtap13-1 Tnc Tm9sf4 Tmem138 Vmn2r102 Pofut4
Susd6 Meioc Mir377 Gab1 Map3k20 Glmn Zfp324 Slc25a4 Tbcb Tm2d1 Btbd3 Mir7675 Sparcl1 Timm13 Klhl24 Zfp365 Amdhd2 Mreg Or5m11b H2bc1 Or4k48 Hipk3 Zfp248 Ndufa2 Siglec15
Bace1 Snrnp48 Lrr1 Gpr39 Crygn 9130401M01Rik Zfp26 Or4a81 Nthl1 Sez6 Atg14 Olfm4 Shroom1 Ccn1 Grik1 Gpn3 Crb3 Pgk1 Dmrt2 Mrpl51 Nmnat3 F830016B08Rik Fam13b Pcdhb14 Mir6346
Smg7 Mir5627 Abi3bp Zwint Zfp512 Aldh18a1 Traf2 Lipf Actrt1 Or8b8 Igflr1 Crtc1 Atn1 Ppp4r1 Atp6v1d Amotl2 Trappc12 Chp1 Zfp219 Vma21 Ubtf Sertad4 Mir7654 Sin3b Gm11437
Mrpl14 H4c14 Nanos3 Gm13043 Lrrc14b Mir1b Myh10 Tm4sf5 Erap1 Vmn2r106 Lyrm9 Zfp27 Or1e22 Bcan Pln Mir344d-1 Pnma8a Zmat1 Rsbn1 Lrp11 Cabp1 Large2 Clca1 Nppc Vmn1r192
Prph Tubb1 Mug2 Tex15 Cbr1 Capn9 Synpo2 Rpl12 Mir6399 Vps36 Aknad1 Mir27b Fbxl14 Vipr2 Ctdsp2 Cd164l2 Nr1h4 Stard3 Or8b1b Tmem79 Dleu7 Ccdc54 Slco6c1 Dnaja1 Tpra1
Siah3 Aldh1a3 Mir703 Dusp16 Api5 Apol8 Prss43 Ccdc77 Mir378c Il12a Zfp108 Stt3b Klra19 Mir6946 Cd19 Tmem176b Aym1 Trak2 Syt14 B4galt7 Tnfaip8l2 Gng13 Sh3bp5l Mir7093 Iigp1
Lhfpl7 Or8g50 Urgcp Sema5b Or6d13 Myh13 Mettl24 Ccl24 Snupn Crocc Ccdc141 Ncam1 Cyp2e1 Cpq Ube2k Mir448 Ccl28 Nudt16l1 Socs3 Uts2b Top2b Tas2r140 Asb10 Klf6 Blzf1
Gpatch11 Irf2bp1 Slc37a1 Chad Mta1 Atp6v1f Adam28 Uggt2 Krtap4-27 St7 Or4c12 Ulk3 Clcn6 Gorab Tusc2 Zmym4 Fam114a2 C1ra Ylpm1 Tmem64 Sis Or4d1 Eif1ad4 Mir3084-2 Or9i14
Vmn1r57 Rnf148 Tprg1l Ccnd1 Osbpl3 Sbf1 Vmn2r108 Gimap7 Emg1 Upk3bl Aoc2 Lmod3 Nudt17 Slc26a4 Galnt9 Zfp668 Iffo1 Mir6382 Gria3 Adamtsl3 Senp8 Or5t18 Morf4l2 Rarb Cln5
Nfkbia Nalf1 Acadvl Prelid3b Or7g29 Mpp4 Dpm3 Hp Oas2 Mybl1 Etnppl Cpvl Tmem130 Mllt3 Krtap12-22 Nfyb Alg11 Klk8 Kcnc4 Il17b Dpysl5 Cfap61 Catsperb Golph3l Grm2
Xrra1 Utp11 Cuedc2 Fam131a Klk6 Lck Ctc1 Zfp217 Timm8a1 Palm Gm14151 Pde6a Ghsr Snph Nudt11 Eif2b1 Dlgap1 Brca2 Naa38 Zpld2 Stxbp1 Neil3 Acvr1b Zfp457 Coq7
Bag6 Fam124b Cmtm2a Or8g18 Hfm1 Spink5 Muc1 Map4k4 Fev Borcs7 Zfp639 Haus7 Cbln1 Cers6 Zranb1 Hc Enc1 Sprr4 Mta2 Pheta1 Or8b12i Or13a26 Rab5a Teddm1a Gys1
Slc25a47 Rad9a Sigirr Bpifb6 Zfp458 Mir615 Ghitm Fancc Mir467a-4 Trim67 Tyms Trarg1 Spata21 Semp2l2a Kdm5c Ocstamp Pnkd Cd53 Crybb2 Klk1b21 Zfp91 Map4 Cyp3a57 Gm5458 Klrg1
Nudt15 H2-M10.4 Morc3 Mir669d-2 Anapc10 Cfap276 Tcn2 Pus7l Qrsl1 Hmgn1 Wnk1 Tram1l1 Crygf Slc9a2 Adgrg7 Ndufv1 Col9a3 Atp13a2 Spaca7 Nudt1 Traf5 Tbc1d16 Itgb2 Psmd4 Trappc6a
Nol9 Panx3 Ube2m Nrde2 Eif1a Ccr4 Trp53 Mfap5 Polr3gl Mpo Ttc1 Or4c120 Paf1 St3gal6 Slc24a5 Epm2a Chtf8 Vdr Afdn Tln2 Mir6240 Rnasel Dglucy Elac2 Ttc28
Crhr1 Slc20a2 Wnt9a Tmc5 Gm15816 Gpr162 Srpx2 Cers2 Duox2 Rnf224 Galntl6 Krtap10-22 Kctd5 Nod1 Prtg Rnf39 Wbp11 Or5al5 Dcaf5 Nudt12 Il36rn Tubgcp6 Pcsk6 Vmn2r88 Reg3g
Or5ak4 E4f1 Mast3 Lrrc61 Cox5b Mir344g Atosa Mettl1 Il33 Edc4 Paxbp1 C8a Cnksr3 Or1s2 Pbxip1 Hmgcs2 Majin Prps1l1 Klhl14 Muc19 Crebl2 Rom1 Usp40 Dgat1 Brinp2
Cyp2c70 Podxl Ankib1 H2-Q2 Pakap Sema4b Mtfr1l Lrif1 Pdxdc1 Tceanc Spink8 Lman2 Btbd9 Cebpa Slc7a5 Pip4k2c Patl1 Psen1 1700018F24Rik Yrdc Mir3110 Vmn2r63 Bax Qtrt1 Stkld1
Hvcn1 Hspb1 Vmn1r184 Srpk2 Slc4a7 Acap3 Scrt2 Mir7659 Or5d47 Or12e1 Cfap46 Cpn2 Ltb4r1 Pcsk1n Taar4 Srgap1 Il9 Or51h5 Gphn 4930550C14Rik Rap1gap Slc43a3 Nedd4l Spink7 Cym
Ntn4 Vmn1r54 Kmt2d Gal Mapre3 B4galt3 Tasor2 Ccni Tmed2 Smpd2 Bach1 Lrtm2 Mir7657 Dnajc18 Slc25a42 Shroom4 Or10j7 Nsun2 Or10n1 Atp4b Map9 Tmem52 Gucy2f Cnot10 Rbm7
Cfap57 Lama4 Mir496a Dmtn Or1l8 Vmn1r175 Klhl18 Tex28 Arl15 Otc Wnt5b Csdc2 Mir883b Cct8l1 Hoxa6 Zfp114 Mir6941 Dnm1 Or5p80 Col1a2 Bag5 Atp5if1 Npr3 Vmn2r11 Mir463
Ptprj Tmem45b Pom121l2 Mindy3 Ppp3r2 Sh2d1b2 C2cd5 Mydgf Ugt2a3 Aptx Zfand1 Or2av9 Ccl7 Snap47 Serhl Atrn Thumpd3 Dcdc2c Tbcc Ccdc8 Tst Lbhd1 Zdhhc20 Prss12 Lce3b
Sod1 Areg S100a14 Hykk Dnase1l1 Spink1 Snx25 Osgepl1 Eri3 Map3k6 Mmaa Tas2r117 Ammecr1l Krtap4-16 Trpv3 Mettl16 Znrf3 Slc6a1 Aadacl4fm2 Hcfc1 Siah1a Sncaip Gatad2b Slc15a5 Mylk4
Gabbr2 Krtap16-1 Dmrtc1b Ftdc2 Fcmr Syt12 Lhb Or4c10 Slc22a6 Or10j2 Emp3 Srsf12 Naif1 Nbeal1 Apobr Stxbp5 Zdhhc22 Atp6ap2 Txndc11 Mir1264 Chct1 Rs1 Lipa Nckap1 Lpar5
Slc39a6 Mir1952 Shisa5 Kcnk1 Arhgap32 Best3 Vill Rnf144b Srm Kctd3 Dyrk2 Mcrip2 Plk3 4930562C15Rik Wipi1 Elmod2 Cimip6 Ddx19a Cntn6 H2bw2 Cnnm4 Ubqlnl Sox17 Gpsm2 Slc38a10
Acyp2 Zeb1 Mas1 Pdk2 Fut9 Babam1 Mpg Cherp Arih1 Prl7d1 Krt42 Abcc2 Bhlhe40 Adamts9 Mir1961 Trmt11 Nme6 Nipsnap1 Tssk4 Pdcd10 Mapt Plppr4 Ccdc80 Rnpepl1 Lgr5
Fryl Mir7090 Wasf1 Kif2c Foxl1 Gm382 Sun1 Card14 Ambn Ddx3x Or4b1c Smg5 Phtf1 Tex16 Mmp3 Zfp454 Mgat4d Phf21a Gas2l3 Tspan1 Fam110c Rcc1l Elfn1 Gpx3 Pnma5
Gm614 Eny2 Lama1 Gps2 Gigyf1 Arhgef3 Ufl1 H4c17 Pramel25 1700011L22Rik Scn5a Ces1b Ccdc9b Naa40 Serpinb3c Ubxn2a Reps2 Pla2g2f Or9s15 Or5w14 Prpf3 Zfp94 Usp16 Tes Sbspon
Stambpl1 Star Ywhaz Abl1 Zfp759 Kcnj13 Or5t9 Sprr2f Rnase10 Lmo4 Virma Mrps33 Prim2 D930020B18Rik Zfp821 Il17rb Spop Adam39 Fnbp4 Nim1k Vdac1 Ss18 Mapk11 Stx17 Gimd1
Tgfbr2 Timd4 Ralgapa2 Noazfp Arhgef37 Pwwp3a Rpl34-ps1 Pard3b Uggt1 Ajuba Ccdc152 Atp6ap1 Itgbl1 AU040320 Vmn1r209 Cntln Magi3 Kctd21 Rassf9 Tdg Cldn22 Klc4 Fbxl22 Caprin1 Fam72a
Spats2 Gpr160 Krt27 Mapk9 Ndrg2 Sdhd Etnk2 Lhfpl5 Btg1 Naf1 Epas1 Cdk5r1 Fam53b C3ar1 Chadl Mepce Fads2 Gfpt2 Mir7002 Uqcc4 Mir873a Zfp46 Dcun1d4 Alpl Prl2c1
Tmem192 Slc16a14 Slfn4 Fam120a Nudt6 Adissp Pex19 Mir10a Anapc15 Bcl2l14 Mir7094-2 Impg1 Tprn Or9k2b Cdh6 Timm17b Errfi1 Zfp938 Cfap44 Gjb3 Garin1a Cracr2a Psmb1 Bche Zfp664
Cmtm7 Ap1s2 Or9g8 Brcc3 Clec12b Mir6986 Masp1 Or52n4 Ttc36 Vmn2r85 Npsr1 Tom1l1 H2-D1 Vps37d Atg101 N4bp2l1 Syngr3 Usp18 Mir6367 Rbbp4 Aida Rcor3 Aldh1a2 Rnf126 Cnot6l
Col25a1 Mtcl1 Or2ag17 Cadps2 Snx18 Lce3d Trem3 Dnpep Slc25a24 Ptpn12 Diablo Micos13 Tigar Cyb5r3 Mir7661 Fn1 Eola1 Lrfn2 Ms4a10 Or52e19b Abhd16b Hnrnpc Nefh Vsig4 Ybx2
Bmal1 Timp3 AU041133 Serpina9 Tmed8 Cybc1 Mir205 Soat1 Col8a1 Tor3a Syne4 Rhof Rpl38 Misp Gpr165 Ficd Slc25a3 Cyp4f39 Klhl28 D630045J12Rik Mmadhc Foxh1 Pan3 Pcdhb22 Pramel4
Lrrc57 Cachd1 Tmed7 Tcap Mymk Sim1 Rprm Trappc8 Lrfn5 Or8d23 Arhgap42 Cyp4b1 Or10g3 Ppdpf Defb23 Tmem65 Gm5414 Lin37 Ccs B4galnt2 Vmn1r44 Atxn1l Ednrb Cfap141 Ociad2
Rnmt Ctse Slc39a10 Kmt2c Mrps6 Themis3 Vps4b Polr3k Unc13a Rbm45 Angpt1 Ube2l3 Mir7086 Lmo3 Lix1 Spef2 Ffar4 Kif1b Nucks1 Gstp1 Htatip2 Sema6a Pla2g15 Atp2b4 Gbp2b
Lamtor4 Rb1 Klhl25 Sebox Gprasp2 Cited1 Reep2 Ifng Aipl1 Zfp764 Sbsn Or10x4 Clec4g Anxa10 Tmem221 Trip4 Arhgef25 Mir503
